Organism: Homo sapiens
Source: Enrichr library Table Mining of CRISPR Studies
Set type: hits from tables of published CRISPR screens

Genes (9):
- ABCC9 (ATP binding cassette subfamily C member 9)
- ADCYAP1 (adenylate cyclase activating polypeptide 1)
- DAD1 (defender against cell death 1)
- EHD3 (EH domain containing 3)
- GNS (glucosamine (N-acetyl)-6-sulfatase)
- KCNT2 (potassium sodium-activated channel subfamily T member 2)
- LCP2 (lymphocyte cytosolic protein 2)
- PITPNM2 (phosphatidylinositol transfer protein membrane associated 2)
- TXNDC12 (thioredoxin domain containing 12)

Gene list: Detection target primer analysis sequences, PMC4825661 (Table3)
Study: PMC4825661
